Gene set: BRD-K08799216_pelitinib_MCF10A_3_h_3.33_um
Species: Homo sapiens
Database: Harmonizome dataset LINCS L1000 CMAP Signatures of Differentially Expressed Genes for Small Molecules
Set type: small molecule perturbation
Association: gene-small molecule associations by differential expression of gene following small molecule perturbation
Measurement: gene expression by L1000 assay

Increased expression (28):
- EPB41L3 (erythrocyte membrane protein band 4.1 like 3)
- FABP1 (fatty acid binding protein 1)
- UCP2 (uncoupling protein 2)
- C14orf132 (chromosome 14 open reading frame 132)
- DNAJB2 (DnaJ heat shock protein family (Hsp40) member B2)
- ADH1B (alcohol dehydrogenase 1B (class I), beta polypeptide)
- PIK3R1 (phosphoinositide-3-kinase regulatory subunit 1)
- BLNK (B cell linker)
- SPAG4 (sperm associated antigen 4)
- ID2 (inhibitor of DNA binding 2)
- BASP1 (brain abundant membrane attached signal protein 1)
- IKZF1 (IKAROS family zinc finger 1)
- TSC22D3 (TSC22 domain family member 3)
- RGS4 (regulator of G protein signaling 4)
- PCK2 (phosphoenolpyruvate carboxykinase 2, mitochondrial)
- PAPSS2 (3'-phosphoadenosine 5'-phosphosulfate synthase 2)
- ALCAM (activated leukocyte cell adhesion molecule)
- CHAC1 (ChaC glutathione specific gamma-glutamylcyclotransferase 1)
- ASS1 (argininosuccinate synthase 1)
- PEX11A (peroxisomal biogenesis factor 11 alpha)
- SLC7A11 (solute carrier family 7 member 11)
- PIR (pirin)
- MAN1A1 (mannosidase alpha class 1A member 1)
- 1060P11.3
- PHGDH (phosphoglycerate dehydrogenase)
- PSAT1 (phosphoserine aminotransferase 1)
- RARRES1 (retinoic acid receptor responder 1)
- TLE1 (TLE family member 1, transcriptional corepressor)

Decreased expression (65):
- AMIGO2 (adhesion molecule with Ig like domain 2)
- AQP1 (aquaporin 1 (Colton blood group))
- HHEX (hematopoietically expressed homeobox)
- HMGA2 (high mobility group AT-hook 2)
- MMP9 (matrix metallopeptidase 9)
- EGR2 (early growth response 2)
- KRT5 (keratin 5)
- KRT23 (keratin 23)
- PHLDA2 (pleckstrin homology like domain family A member 2)
- CHST15 (carbohydrate sulfotransferase 15)
- MYC (MYC proto-oncogene, bHLH transcription factor)
- PTHLH (parathyroid hormone like hormone)
- KRT18 (keratin 18)
- THBS2 (thrombospondin 2)
- ODC1 (ornithine decarboxylase 1)
- MYBPC1 (myosin binding protein C1)
- KRT6A (keratin 6A)
- TSC22D1 (TSC22 domain family member 1)
- NET1 (neuroepithelial cell transforming 1)
- EREG (epiregulin)
- SOX9 (SRY-box transcription factor 9)
- COL15A1 (collagen type XV alpha 1 chain)
- IL1B (interleukin 1 beta)
- MAFF (MAF bZIP transcription factor F)
- JUNB (JunB proto-oncogene, AP-1 transcription factor subunit)
- RAB38 (RAB38, member RAS oncogene family)
- DUSP5 (dual specificity phosphatase 5)
- TMEM158 (transmembrane protein 158)
- KRT6B (keratin 6B)
- DNAJA3 (DnaJ heat shock protein family (Hsp40) member A3)
- IER2 (immediate early response 2)
- NR4A1 (nuclear receptor subfamily 4 group A member 1)
- SDC4 (syndecan 4)
- SERPINB2 (serpin family B member 2)
- GALNT7 (polypeptide N-acetylgalactosaminyltransferase 7)
- SERPINB5 (serpin family B member 5)
- CTSS (cathepsin S)
- CLDN4 (claudin 4)
- PMP22 (peripheral myelin protein 22)
- DUSP7 (dual specificity phosphatase 7)
- GUCY1B1 (guanylate cyclase 1 soluble subunit beta 1)
- EGR3 (early growth response 3)
- HEY1 (hes related family bHLH transcription factor with YRPW motif 1)
- EPHA2 (EPH receptor A2)
- DUSP6 (dual specificity phosphatase 6)
- EXOSC4 (exosome component 4)
- SMURF2 (SMAD specific E3 ubiquitin protein ligase 2)
- SFN (stratifin)
- KCNS3 (potassium voltage-gated channel modifier subfamily S member 3)
- EPCAM (epithelial cell adhesion molecule)
- CCL20 (C-C motif chemokine ligand 20)
- IER3 (immediate early response 3)
- WFDC2 (WAP four-disulfide core domain 2)
- KRT8 (keratin 8)
- PLAU (plasminogen activator, urokinase)
- PDGFA (platelet derived growth factor subunit A)
- ARL4C (ARF like GTPase 4C)
- EGR1 (early growth response 1)
- HBEGF (heparin binding EGF like growth factor)
- TACSTD2 (tumor associated calcium signal transducer 2)
- PHLDA1 (pleckstrin homology like domain family A member 1)
- ENC1 (ectodermal-neural cortex 1)
- FOSL1 (FOS like 1, AP-1 transcription factor subunit)
- PLAUR (plasminogen activator, urokinase receptor)
- GUCY1A1 (guanylate cyclase 1 soluble subunit alpha 1)
